Set: CPC001 VCAP 24H-bd 1063 dihydrochloride-10.0
Species: Homo sapiens
Database: Enrichr library LINCS L1000 Chem Pert
Set type: genes differentially expressed after treatment with a drug or compound
Resource: https://clue.io/

Up-regulated or higher (27):
ADCK2 ASPN BMP7 CD24 COMMD8 CTF1 DCAF8 DKC1 DTNA DUSP7 EGFR FGFR3 FKBP1A GPER1 HAVCR1 IL15 KDM4A MKNK1 NPRL3 PLCB3 PPP2R5C PPP2R5D SLC25A46 TNFRSF11B TRIB3
WASHC3 ZDHHC11

Down-regulated or lower (9):
CALU, CALCRL, ANGPT2, CUL9, ASIC3, CTNND1, GMFB, NRIP3, GGCX
